# SFTPC_KO_GDS4876_476_mouse_Lung Type II cells

Organism: Mus musculus (genes given as human orthologs)
Source: Harmonizome dataset GEO Signatures of Differentially Expressed Genes for Gene Perturbations
Set type: gene perturbation
Association: gene-gene associations by differential expression of gene A following perturbation of gene B
Measurement: gene expression by microarray

Increased expression (243):
MAEL CCT8L2 TNMD PTAFR CHRNA4 TAS1R3 ERH MUC15 NOP2 CYP4A22 KRT20 CBX8 SLC35D2 IP6K3 FXR2 ZIC4 CREBRF PRSS27 MTF1 PTPN21 GSTM2 VPS18 AQP7 LRIT1 DFFB
RIMS1 TMEM150B CDCA2 SPIN1 PMFBP1 VWA2 MMRN1 ADORA3 RFX8 TXK PHLDA3 ELANE LURAP1 BLOC1S2 HLA-DRA TFAP2E GAN ATE1 ENOX2 OSR1 ABCG1 TAFA4 HYAL4 SMTNL1 NFATC1
PPP2R1A SLITRK6 NKAIN4 SH3GL3 IL20RA AVPR1A SURF6 ASPG STAT5B CITED1 GTF2H3 AMBP TMEM132E SCARF1 SLC22A14 RTN3 HEXB HESX1 NFATC2 CCDC126 FADS1 NICN1 GTF2H1 COL6A5 SH3D19
PSMB11 GATAD1 MAS1 FHOD3 NUDT2 SLC22A24 GP6 WSCD1 FOXS1 YWHAH PLP2 GTSE1 CCNC TMEM208 CENPH MACROH2A2 OTC FOXD4 CAVIN1 ARHGAP6 SVOPL PTF1A ARL5A PITX2 TMC2
SLC9A1 AMDHD1 BIRC5 CASC3 CHAT TCF15 RNASE1 EIF2S3 ITLN1 CD19 TTC38 GPR34 N4BP2 GPR15 SAA2-SAA4 NKX3-2 RPL22 PKHD1L1 PRSS45P KRTAP4-8 CRIP1 STARD7 ATP1B4 SRP54 CNTN6
PPA2 TRIM46 TAB3 EMID1 BCL3 SIGIRR P4HTM MS4A10 CDC25C MXD4 USP29 CCT6B HES3 PABPC5 POLB MYBPH TP53I13 PSPN LRIT2 FBP2 SLC10A2 NUDT1 TMEM45A UNC45B ODAM
NME7 RASGRP4 ANO8 ANO4 AKAP1 OLFM2 HEXA ARFGAP3 ARSJ ADH4 MBD2 CAMSAP1 MORC1 RAG2 SATB1 TLL2 CRIPTO KIAA0408 OTX1 SULT6B1 TBC1D7 NDUFB10 STK11IP RCAN2 PDCD2
ANXA13 ROS1 STIP1 STX2 ASB15 SBF1 PLEKHA3 FOXC2 KNG1 DGKK MSL1 SUN5 PIK3R1 SQSTM1 ADGRG5 HLA-DQB1 PAPPA2 ROR1 GC MYLK2 SLITRK5 GMPS CNPY4 CPLX1 TEX264
SCRG1 ZFP57 SDAD1 DHH RPH3A IQGAP1 RYR2 CD48 NOBOX SYCE1L IRAG2 PLAGL1 OXGR1 TFAP2B ANGPT2 GLB1L3 ATXN7L3 UCK2 GJA4 RARB H2BC5 UNC79 RGS7 RDH5 TSPAN15
SHROOM1 MRPL36 DYSF GNL2 GPR17 CIB3 ATPAF2 SBDS TRIM72 MRPL9 NSL1 FGG RPL21 KCNG2 KLHDC7A VGLL1 BLOC1S3 SGCD

Decreased expression (224):
A2M, ABCB4, ACER1, ADAM18, ADAM7, ADCY8, AFG2B, AKAP13, ALX1, AMOT, APCS, ARF6, ARHGEF17, ARL13A, ASB2, ATG4B, ATP5PO, ATXN7L2, AUTS2, BCAR3, BLOC1S5, BRD3, BRIX1, BRS3, C1GALT1,
C1QL2, CACNG3, CALHM5, CAMK1G, CBLN2, CBR1, CCDC116, CCKAR, CD2BP2, CDHR2, CDX4, CERKL, CERS2, CHCHD10, CHST12, CHST9, CLCA2, CLK3, CNDP1, COL25A1, COLEC10, COPS6, CRH, CRYGB, CTR9,
CUTA, CYB561, CYB5R4, CYBRD1, CYP2R1, CYP8B1, DAZAP2, DCAKD, DCST2, DCTN3, DCUN1D4, DHRS3, DKK4, DMAP1, DNAJC1, DNASE2B, E2F6, EFHC2, ELMO1, EPX, ERN2, F11, FANCB, FBXL14, FEZF2,
FGFR4, FKBP2, FKBPL, FRMD6, FZD1, G6PC1, G6PC2, GABARAPL2, GAL3ST1, GARIN3, GAS2L2, GBP7, GET4, GOPC, GPATCH2, GPR137C, GPR151, GPR6, GUCA1A, GXYLT1, HAND2, HEMGN, HIP1, HOXC4, INTS10,
ITGBL1, JAZF1, JMJD6, KARS1, KCNJ12, KCNJ5, KCNQ3, KCNT2, KCTD20, KEAP1, KLF14, KRTAP7-1, LCN12, LDOC1, LHCGR, LHFPL5, LIN28B, LIPN, LOC100129924, LOC101928761, LOC102723899, LRRC8A, LTC4S, LY6G6D, MEI4,
MFSD1, MIA2, MINDY4, MKRN3, MKX, MMP20, MSH4, MTMR7, MYADM, MYO18B, NAALADL2, NCAM2, NDUFB3, NDUFV3, NEFL, NR5A2, NRXN2, ORAI1, OSBPL1A, OSMR, OTOG, PARD3, PDCD11, PGAP1, PGK2,
PHYHIPL, PIGX, PJA2, PLA2G1B, PMP2, PNMA1, PNN, POU2AF1, PRKRA, PRPS1, PRSS12, PSME2, PTPN13, R3HDM2, RAD54B, RET, RFX2, RGS13, RGS8, RIPK2, RSPRY1, RWDD2B, SEC14L5, SFRP1, SLC15A2,
SLC15A5, SLC1A7, SLC22A4, SLC23A2, SLC38A2, SLC39A6, SLC4A10, SMC6, SMURF2, SP8, SPINK1, SPMAP2, SPRR3, SSRP1, ST6GAL2, STAC3, SUN3, SYN1, SYT16, TACC1, TBC1D12, TEKTL1, TFAP4, TFF1, TH,
THEMIS2, TMEM210, TMEM35B, TMPRSS11E, TMPRSS2, TMPRSS5, TNFSF14, TNR, TRAF7, TRIM2, TRIM35, TSSK2, TVP23B, UBD, UBE2I, UBR2, UHRF2, UPB1, UROD, VWA3B, ZBTB22, ZFYVE9, ZP2, ZPBP2

Study: GDS4876
Link: http://www.ncbi.nlm.nih.gov/geo/query/acc.cgi?acc=GDS4876
